Organism: Homo sapiens
Source: Enrichr library LINCS L1000 Chem Pert
Set type: genes differentially expressed after treatment with a drug or compound
Resource: https://clue.io/

Up-regulated or higher (62):
PLEKHH3, DKK3, CDC20, GOLGA2, HIC2, ZNF329, HLA-DRA, B4GALT4, FGA, PLA2G2E, MPC2, HUNK, NOTCH1, GTF2H2B, CDC45, ENPP1, CLPX, FGFR4, OLFML2B, TRIM13, NRG1, KLHL27, NMT1, TAPT1, ATP6V0A1,
AXIN1, C6orf62, STK10, PLPBP, KCNA2, CDC14B, CDK2, KCNMA1, XBP1, TAF6, PUM2, ANXA2P1, ANXA2P2, NAXD, CCL19, AGO2, DSP, APMAP, USP22, DLEC1, ACSF2, HMOX1, ANKRA2, EDA, IPPK,
NUP188, ALDH7A1, LOC100287483, MAN2B1, BATF, DSG2, IMPDH1, HDGFL3, NPAS2, ATG13, L1CAM, ELK4

Down-regulated or lower (39):
- AP3S2 (adaptor related protein complex 3 subunit sigma 2)
- API5 (apoptosis inhibitor 5)
- ARHGAP33 (Rho GTPase activating protein 33)
- ARHGAP35 (Rho GTPase activating protein 35)
- ATXN7L1 (ataxin 7 like 1)
- BBS4 (Bardet-Biedl syndrome 4)
- BLNK (B cell linker)
- BLOC1S1 (biogenesis of lysosomal organelles complex 1 subunit 1)
- BMAL1 (basic helix-loop-helix ARNT like 1)
- BMP8B (bone morphogenetic protein 8b)
- CAPN10 (calpain 10)
- CCDC92 (coiled-coil domain containing 92)
- CDC25B (cell division cycle 25B)
- CMPK1 (cytidine/uridine monophosphate kinase 1)
- CPNE3 (copine 3)
- DENND3 (DENN domain containing 3)
- EN1 (engrailed homeobox 1)
- EPHX2 (epoxide hydrolase 2)
- ERLIN2 (ER lipid raft associated 2)
- FGFR3 (fibroblast growth factor receptor 3)
- FOXG1 (forkhead box G1)
- GAR1 (GAR1 ribonucleoprotein)
- GPATCH8 (G-patch domain containing 8)
- HDAC6 (histone deacetylase 6)
- HESX1 (HESX homeobox 1)
- HTR3A (5-hydroxytryptamine receptor 3A)
- HYOU1 (hypoxia up-regulated 1)
- IL16 (interleukin 16)
- LMX1B (LIM homeobox transcription factor 1 beta)
- NPHS1 (NPHS1 adhesion molecule, nephrin)
- NPHS2 (NPHS2 stomatin family member, podocin)
- NUDT21 (nudix hydrolase 21)
- PPAT (phosphoribosyl pyrophosphate amidotransferase)
- PRY (PTPN13 like Y-linked)
- RPIA (ribose 5-phosphate isomerase A)
- SMNDC1 (survival motor neuron domain containing 1)
- SMYD3 (SET and MYND domain containing 3)
- TARBP1 (tRNA guanosine 2 -O-methyltransferase TARBP1)
- TESK1 (testis associated actin remodelling kinase 1)

Gene list: CPC006 THP1 6H-BRD-K31342827-12.12
